Set: primaquine-1343
Species: Homo sapiens
Database: Harmonizome dataset CMAP Signatures of Differentially Expressed Genes for Small Molecules
Set type: small molecule perturbation
Association: gene-small molecule associations by differential expression of gene following small molecule perturbation
Measurement: gene expression by microarray

Increased expression (99):
ABCG1, ABHD5, APP, ARMC7, ATF3, ATP2B1, BAZ1B, BCL6, BIRC3, BNC2, CALR, CCL20, CD69, CD83, CIDEC, CRELD2, CXCL2, CXCL3, CXCL8, CYP2C9, CYP3A4, DDIT3, DUSP1, DUSP2, DUSP5,
DUSP8, EGR1, EGR2, EIF5, EPHA4, ETS2, F12, FAM53C, FCAR, FKBP4, FOSB, FOSL1, HBEGF, HCAR3, HIPK2, HNRNPA1, HRH1, HROB, IL1B, IL24, IRGQ, JUN, JUNB, KDM5A, MAFF,
MAP4, MAPKAPK2, MEGF8, NFIC, NFIL3, NMT1, NQO1, NSUN6, PAPSS2, PBX2, PDLIM7, PEX6, PHLDA1, PLIN2, PNOC, PPP1R15A, PTGS2, PVR, PYGB, QTRT1, RCAN1, RELB, RHOB, RNASEL, RND1,
SAT1, SDF2L1, SEC24A, SERPINB2, SLC7A1, SLC9A1, SQSTM1, SRR, TBL1X, TESK1, TFR2, TIPARP, TNFAIP3, TNFRSF12A, TNFRSF21, TOB2, TRAF3, TRAF4, UGCG, VCPIP1, WNT6, ZBTB10, ZBTB43, ZFP36

Decreased expression (100):
TMEM53, DCPS, GUSBP3, SALL2, A1CF, TUBGCP5, ACO1, DZANK1, ZNF611, SUZ12P1, NPFFR1, ZC4H2, HP1BP3, SIDT1, CBL, RNFT1, TUBA3C, SNX10, STAG3, ANP32A-IT1, ELP6, HERC6, CCNB1, GRWD1, CDKN3,
EXOC5, EIF2S3, SMA4, NOL12, NPIPB3, TAOK1, DEPDC1, DBF4B, TRIM25, NHERF1, H2BC12, RPL39L, GNA13, ANKFY1, SPA17, ACTR3B, FLCN, RNF122, CBX7, ZNF552, BST1, CA5BP1, PARPBP, C1QTNF3, SCD5,
UPB1, CORO2A, PRRG4, ANXA2P2, B3GNT1, CACNA2D3, LIMD2, GINS4, NMRK1, SAMD9, VANGL1, IREB2, FBXO46, THRAP3, SLC12A9, RAB23, ERMAP, TDRD7, ZBED8, CD300C, DFFA, MYL5, FHIT, STAR, ZNF747,
MXD3, ZNF652, PLS1, LRRC37A3, SLC25A40, RNF144A, KDM5C, ALPK1, CDK3, PSRC1, CCDC69, SLA, NR1H3, RNF125, GMCL1, CARD9, ADORA3, YEATS4, SERPINB10, CLSPN, TMEM187, ZNF665, CDADC1, UBE2NL, GRAMD1B
